Gene list: LJP007 A549 24H-HG-14-10-04-1.11
Species: Homo sapiens
Database: Enrichr library LINCS L1000 Chem Pert
Set type: genes differentially expressed after treatment with a drug or compound
Resource: https://clue.io/

Up-regulated or higher (9):
AGR2 C1orf115 CCNG2 DKK3 EFNA1 EPCAM PDGFC SLC4A4 SULT1A1

Down-regulated or lower (4):
- RGS4 (regulator of G protein signaling 4)
- PLAGL1 (PLAG1 like zinc finger 1)
- VEGFA (vascular endothelial growth factor A)
- ASNS (asparagine synthetase (glutamine-hydrolyzing))
